Gene list: CKMT1A
Species: Homo sapiens
Database: Harmonizome dataset LINCS L1000 CMAP CRISPR Knockout Consensus Signatures
Description: creatine kinase, mitochondrial 1A. Mitochondrial creatine (MtCK) kinase is responsible for the transfer of high energy phosphate from mitochondria to the cytosolic carrier, creatine. It belongs to the creatine kinase isoenzyme family. It exists as two isoenzymes, sarcomeric MtCK and ubiquitous MtCK, encoded by separate genes. Mitochondrial creatine kinase occurs in two different oligomeric forms: dimers and octamers, in contrast to the exclusively dimeric cytosolic creatine kinase isoenzymes. Many malignant cancers with poor prognosis have shown overexpression of ubiquitous mitochondrial creatine kinase; this may be related to high energy turnover and failure to eliminate cancer cells via apoptosis. Ubiquitous mitochondrial creatine kinase has 80% homology with the coding exons of sarcomeric mitochondrial creatine kinase. Two genes located near each other on chromosome 15 have been identified which encode identical mitochondrial creatine kinase proteins. [provided by RefSeq, Jul 2008] (NCBI Entrez Gene Database, 548596)
Link: https://ncbi.nlm.nih.gov/gene/548596
Set type: gene perturbation
Association: gene-gene associations by differential expression of gene A following perturbation of gene B
Measurement: gene expression by L1000 assay

Increased expression (249):
HS2ST1, AMIGO2, S100P, TFPI2, DLK1, SOX9, PITX3, GLIPR1, HMOX1, CHI3L2, MAGEA3, ALOX5, SCRG1, SLC30A1, NIBAN1, SLC38A1, FN1, CHI3L1, LTF, SSBP2, SC5D, SLPI, SLC39A8, CHAC1, CX3CR1,
KRT7, TM4SF1, MCUB, GNAS, SAMSN1, MAP7, CSRP1, EVI2A, C1QB, KYNU, MFAP3L, TGFBI, CCL4, TRIB3, ANXA1, CYBB, STC2, CD163, F13A1, SLC19A2, QPCT, ALCAM, MMP7, TNFRSF12A, AGT,
GJA1, MT1F, HOMER1, WTAP, LMBRD1, ID4, ITM2A, CD14, FCGBP, DHRS2, EMC7, TMED5, GPM6B, IKBKE, CYTL1, HSPA6, HK2, CTSC, EGR2, YTHDF1, LHFPL2, UGT2B28, CHPT1, PLOD2, REEP5,
GLRX2, SERPINA1, SAT1, H2AC6, SATB2, FDX1, PMP2, ITGAM, SCD5, CPD, ADO, PEG3, PLXNC1, STEAP1, MOB4, TPD52L1, QSOX1, ITGAV, UBE2E1, CLEC2B, UPP1, FPR1, VEGFC, NEAT1, TENT5A,
GALNT1, LIPG, GNG5, HSPB8, GFAP, SRGN, VSIG4, TYROBP, ELOVL1, TXNDC9, GALNT7, GBP2, GSTM3, SYNM, TSPO, TMEM70, TCTA, PIGK, RAB5IF, IL6ST, PFDN4, INHBB, BIRC2, C3AR1, COXFA4,
PAN2, SRC, ANK2, MAFB, TCN1, KRT17, DEPTOR, C1QA, ZMPSTE24, STAB1, TUBA4A, KIF1A, CSGALNACT1, PCSK6, MPC1, EMP3, ATP5MG, HLA-DMB, SLC20A1, GRIA2, HNMT, ARHGDIB, CHIC2, TGFB1, MARCKS,
NAV3, NID2, S100A9, SCG5, CTNND2, TRH, PFDN2, H2BC12, HHEX, RGS16, GLRX, GALNT3, HEY1, RIPK2, NNMT, CDCP1, BANP, SUPV3L1, LY96, PDE4D, SERPINE2, CPVL, ATP5F1E, TMEM126B, PUF60,
FGB, IFT25, RWDD1, TIMM8B, PTS, QKI, S100B, DNAJA3, STX8, TGFBR2, DCLK1, COX7A2, TBC1D12, FEZ2, SLC7A5, TIPARP, GNG11, UNC45A, GTF2B, TRIM36, AIF1, AP1G1, GOLGA8H, MAPRE1, BAG2,
DDRGK1, SNRPG, VCAM1, NRCAM, UQCRH, REXO2, ZBTB10, TIMM9, ACTR3, DDIT3, GCH1, FGF1, TM6SF1, NMB, NOP10, FZD6, FCER1G, MINK1, PEA15, SKAP2, RAB5A, YAP1, CD69, MOCOS, METRN,
KRT81, LARP6, CALR, WASHC4, CSF1R, ELF5, DEFA4, SCARB2, MAP4K4, TMBIM1, HSD17B2, CRYAB, FLNB, HBD, EHD1, RELB, GLDC, DNAJC12, COX7B, GASK1B, IFRD1, RBM7, CCNC, ARHGEF2

Decreased expression (250):
SPRED2, CRABP2, RGCC, TPM2, FIS1, PMM2, IGFBP2, ADH1B, KLF6, EMX2, RPS4Y1, KRT13, NUSAP1, RGS5, PFKM, ENPP2, KDM5D, PAPSS2, SLC25A6, TRIB2, FKBP11, NEDD9, OXA1L, ASPN, PDZD2,
EIF1AY, SFTPD, TUBA1A, LDB2, LIG1, LAMP3, MEIS1, IVNS1ABP, ARHGEF10, STAT3, ENO2, CXCL14, SDC1, BMP4, C14orf132, RRM2, PDE4B, BST2, MYH10, HELLS, MX1, CYB561, TIMP3, SCNN1A, PKD2,
F2R, LIMA1, OCRL, NES, CLNS1A, PCK1, TCF4, SPRY4, LTA4H, NXN, MGP, L1TD1, TNS1, CDH5, FMO2, IFITM1, TRIM14, DEPP1, OLFM1, CMAHP, ALDH5A1, FBXW2, RBM3, SMCO4, TARBP1,
SEMA3F, GALNT14, UBE2G2, EIF4B, RAB11FIP1, MSLN, HNRNPA1, RAD51AP1, NFATC3, UNG, PALMD, GNAQ, SLC47A1, HSPB1, NOTCH3, RPL10, MMP10, SHCBP1, SUPT16H, BCL11A, BIRC5, ANP32E, PXDN, FGFR3, VWF,
TUBB2A, XRCC6, ZBED1, TIMELESS, PRR15L, MECOM, RARRES2, FLT1, YBX3, SERPINF1, ESR1, TNFRSF21, FABP6, TBX2, HNRNPAB, FOXE1, COPS7A, KIF20A, LAMA4, USP18, PALLD, COL4A1, UNC13B, CDK14, AOC3,
CCNA2, CALML4, CEP68, FXYD6, FASN, DKK3, PIP5K1B, FBL, NOP53, IDH2, ACYP1, AKR7A2, CSDE1, DMBT1, TNFSF10, DHTKD1, NETO2, MCM5, GFRA1, APEX1, ALDH3A1, GSTP1, CIT, NPY, PRC1,
USP9Y, DDX3Y, PPP3CB, KCNQ2, RAB25, TNNC1, GTSE1, MN1, PGC, MKI67, EPHB4, BLMH, BPIFA1, CRYM, CCND2, DIPK1A, KIF23, IGSF3, MELK, CALML3, NPEPL1, MAP3K6, IFITM2, CYP2B6, IMPA2,
DACH1, MYBL2, NSD2, FSD1, ZKSCAN1, CYP4B1, MDK, TMEM131L, ABCA5, ALDH1A1, CRYBG1, MTAP, FGFR1, SFTPA2, ADGRF5, EMP2, NQO2, ECPAS, SLC1A1, SIRT3, ERBB3, PRSS12, SEC14L1, SYBU, ALG13,
ORC1, EIF3L, ASAP2, TK1, CES1, MTA1, CEACAM1, ADH1C, CHRDL1, PUS7, RNPS1, MEOX2, RUFY2, AASS, TAPBP, PRDX2, CARD8, CLCA2, ALDH1A2, BAHCC1, POLD1, RNASEH2A, RFC3, EHD3, BAG1,
RAC3, TRIM2, SEL1L3, COL5A1, DHRS3, PPL, AMMECR1, DNAJC9, SPRR1B, TMCC1, JAG2, PHB2, SMAD3, POU5F1B, CYB5A, ZNF106, SRSF1, THY1, EHHADH, NIP7, ZNF423, FAM149A, SPRR3, CDH1, SH3BP4
